Organism: Rattus norvegicus
Source: Enrichr library DrugMatrix
Set type: genes differentially expressed in rat or human cells and tissues after a compound
Resource: https://ntp.niehs.nih.gov/drugmatrix/

Up-regulated or higher (326):
A2m, Abcb11, Acaa1b, Acadvl, Acox2, Acy1, Adh1c, Adh4, Adora1, Adtrp, Afg3l2, Auh, Akr1a1, Akr7a3, Alad, Alb, Anapc5, Anp32a, Apoa1, Apoa2, Apoo, Arl1, Arl8b, Asgr2, Atp5f1c,
Atp5f1d, Atp5mc1, Atp5mc3, Atp5mf, Atp5pb, Atp5po, Babam1, Babam2, Bex3, Bkgd, Btf3, Bud31, C18h18orf32, C1qbp, C5h1orf50, Ccng1, Ccs, Cd14, Cd302, Cdc42, Cdv3l1, Cfap20, Chchd3, Churc1, Ciapin1,
Cidea, Cisd1, Cks1b, Clpp, Clpx, Cmbl, Cnot8, Copa, Copb2, Cope, Cops4, Cops9, Cox17, Cox7b, Cpt1a, Cr1l, Crym, Cuta, Cxcl1, Cxcl9, Cyb5a, Cyp17a1, Cyp2c22, Cyp2c6, Cyp2e1,
Cyp3a18, Dcakd, Dcxr, Ddx1, Decr1, Dhrs7, Dhtkd1, Dnajb9, Dnajc15, Uox, Dnmt1, Dnpep, Dph3, Dram2, Eef1b2, Eif2s1, Eif2s2, Eif3g, Eif3h, Eif4a1, Eif4e2, Eif4ebp1, Emc2, Emc3, Enpp2,
Ephx1, Ephx2, Erlin1, Esd, Etf1, Ethe1, F5, Fads2, Fahd2a, Fam98a, Fbxw5, Fcf1, Fkbp11, Ftcd, Furin, G6pc1, Gadd45gip1, Gamt, Gars1, Gbe1, Gclm, Gda, Gdi2, Gldc, Glyatl2,
Gmppa, Gnmt, Gnpnat1, Grpel1, Gspt1, Gsta2, Gsta3, Gstp1, Gstt3, Haao, Hacl1, Hao2, Havcr1, Hbs1l, Hcfc1r1, Herpud1, Hnrnpm, Hprt1, HSD3B, Hspe1, Ifrd1, Igfbp2, Immt, Ivns1abp, Jade1,
Kat2b, Kdelr1, Khk, Lamtor4, Ldhd, Lias, LOC679725, Lrba, Lrpprc, Macrod1, Mat1a, Mbl1, Mcee, Mcrip2, Mdh2, Mfsd2a, Mgmt, Mgst1, Micos10, Mif, Mpnd, Mpst, Mrfap1, Mrnip, Mrpl11,
Mrpl16, Mrpl17, Mrpl28, Mrpl41, Mrpl53, Mrps16, Mrps23, Mrps25, Mrps35, Mrps7, Mtarc2, Myd88, Naxd, Naxe, Ndufa3, Ndufa5, Ndufb10, Ndufb11, Ndufb5, Ndufb7, Ndufb8, Ndufs7, Nedd4, Nedd8, Ninj1,
Nipsnap1, Nipsnap3a, Nme2, Orm1, Pacc1, Pah, Papolb, Park7, Pbld1, Pck1, Pdcd2, Pfdn1, Pfkfb1, Pgam1, Pgap6, Pgcka1, Phpt1, Pnpla2, Pold4, Ppcs, Ppie, Ppp1ca, Psma2, Psma4, Psma6,
Psmb3, Psmb7, Psmd13, Psme1, Psme2, Ptgis, Ptgr1, Rab29, Rab5if, Rack1, Rbbp7, Rbm25l1, Rbm8a, Retreg1, RGD1561181, RGD1564906, Rnf130, Rnf181, Rpl10a, Rpl18, Rpl23, Rpl32, Rpl39, Rps10, Rps11,
Rps15, Rps17, Rps19, Rps20, Rps6, Rps8, Rpsa, Rsl1d1, Sdc2, Sdhb, Sec11a, Sec23b, Sec31a, Selenbp1, Selenop, Serp1, Serpina10, Serpina3n, Serpina7, Slc10a1, Slc25a3, Slc25a33, Slc2a2, Slc37a4, Slc39a4,
Smim14, Snx3, Sorbs1, Spcs3, Sptbn1, Srek1ip1, Srm, Ssr2, St3gal6, Stag1, Stap2, Stat3, Sult1a1, Sult1b1, Tacr1, Tarbp2, Tbca, Tcea3, Tfrc, Tgoln2, Thnsl2, Timm13, Timm23, Timm8a1, Tm4sf4,
Tmed9, Tmem126a, Tmem205, Tmem248, Tmt1a, Tprg1l, Trap1, Tuba1b, Txn1, Ubl4a, Ubxn6, Ugdh, Ugp2, Ugt2b15, Upb1, Urah, Use1, Uxt, Vdac3, Vmp1, Vrk3, Washc3, Wdr12, Yipf1, Yipf5,
Ythdf1

Down-regulated or lower (274):
Vps51, Azgp1, Stmn1, C4bpb, Pxmp2, Ubqln1, Agpat2, Retsat, Fasn, Sparc, Sephs2, Nfe2l2, Hmgcr, Cd36, Cyp2a2, Hmgcs1, Fgb, Lipc, Slc22a7, Serpind1, Mgat3, Tmem150a, Acta2, Akr1d1, Hmga2,
Glul, Rdh10, Nit1, C4bpa, Cpb2, Ebp, C9, Cdk1, Pgk1, G0s2, Smpd1, Enpep, Popdc2, Ctsf, Rarres2, Crat, Rnase4, Fmo5, RT1-Da, Sc5d, Serpina3c, Apoc1, Wbp2, Stmp1, Slc19a2,
Ctss, Tmbim6, Fbp1, Ctdsp1, Fabp1, Stac3, Acox1, Sdf2l1, Cd74, Pts, Nsdhl, Msmo1, Gck, Shmt2, C1qc, Rpl29, Osgin1, Lcat, Idi1, Prodh2, Cdc50a, C17h6orf62-ps1, Apcs, Hspa5, Csad,
Glod5, Tcp1, Plaat3, Phlda3, Rida, Baat, Sod1, Rbp1, Dpyd, Cdh1, Tyrobp, Itih3, Serpina3m, Vtn, Rpl12, Kcna2, Hal, Skic8, Trir, Pemt, Npc2, Tspan12, Gc, Abcc6, Scp2,
Acadm, Pyroxd2, Eif5, Cyp3a23-3a1, Tmem256, Pabir1, Tst, Nrep, Insyn1, Znrf1, Cfi, SULT1C1, Cbs, Inhbe, Srsf11, Pkdcc, RGD1565157, Otc, Pnrc1, Tat, Cxcl12, Sub1, Papss2, Nqo1, Hsd17b6,
Pecr, C1qa, Erp29, Asic3, Sumo3, Cib1, Mtarc1, Mrps5, Ccl6, Hhex, Cyp2c11, Pccb, Rcbtb2, Apoa5, Ang, Igfbp3, Snrnp25, Kynu, Ca3, Hrg, Amfr, LOC120101643, Notch2, Sar1b, Adamtsl4,
Fetub, Ppp1r3c, Cmpk1, Atp5mc2, Akap4, Mvd, Pon1, CES5, Carhsp1, Spp2, Nlgn2, Gk, Acsl1, Sigmar1, Cyp1a2, Slpi, Hp, Vegfa, Mrps12, Dnase1l3, Aldh6a1, Dpys, Slco2b1, Cavin3, Ei24,
Hspb8, Ldha, Rpl6, Rps3a, Pttg1ip, Mpc1, Atp6ap2, Cdo1, Depp1, Acaa2, Plbd2, Plk2, Insig2, Nr0b2, Id3, Cth, Snw1, Vkorc1, Prph, Ghdc, Acly, LOC120102456, Cept1, Amacr, Atp6v0b,
Maob, Slc40a1, Crot, Gclc, Sult2a1, Tpt1, Marchf6, Eef2, C1qb, Tsku, Icam1, LOC685548, C10h5orf15, Acsl4, C3, Npm1, Nr1h3, Asgr1, Urod, Acad8, Dstn, Fcna, Itih4, Plg, Sert1,
Perp, P4hb, Ahcy, Fabp7, Fth1, Serpini2, Sult1e1, Tmed2, Serping1, Pdia4, Pmvk, Canx, Echs1, Psma1, Isca2, Acss2, Akr1c14, Gjb1, Slco1a1, Katnbl1, Pdia5, Hacd2, Cyp51, Slc25a30, Abi1,
Rab11a, Mpdu1, Srd5a1, Cp, Psmd2, Tnf, Rhog, Banf1, Rpl10, Zfp36l1, Slc38a3, Prdx4, Comt, Cyp7a1, Avpr1a, Ces1c, Csrp1, Dgat2, Map2k5, Rnf5, Pgrmc2, Vamp4, Hspa8, Psma5

Gene list: Azathioprine-160 mg/kg in Corn Oil-Rat-Liver-1d
